Dynamic Landscape Polyadenylation Retinal GSE80206 1
Mus musculus, Enrichr library RNAseq Automatic GEO Signatures Mouse

Study: GSE80206
Set type: genes differentially expressed between conditions of a GEO RNA-seq study

Up-regulated or higher (250):
Cirbp, GM21961, Slc9b1, Atg9a, Reep2, Slc23a2, Miga1, Ttll3, Rabac1, Cd200r3, 5730409E04Rik, Glipr1, Zdhhc16, Slc9a8, Cuedc1, Slc44a1, Rapgef5, Gm14410, Slc38a3, Naaa, Klc3, Marchf2, Gria4, Foxj2, Entrep2,
Rmdn3, Cdc42ep1, Adgrf4, Dab1, Zfp641, Mccc1, Stx3, Lpin1, Cog7, Dnajc5, Mxd1, Stag3, Ankrd39, Cc2d1a, Elac1, Grin2d, Pias3, Dynlrb2, Tspyl2, Lmbr1l, Mark4, Ccndbp1, Atp1b2, Plcxd1, Cacna1h,
Zranb1, Sap25, Cc2d1b, Gba2, Rims4, Cstad, Hcrtr1, Apoe, Tdrd6, Tapbp, Sema7a, Ddrgk1, Gm12439, Fosb, Rab43, Mt2, Gm1335, Dennd5a, Rbm20, Dnajc4, Ap2a1, Trim9, Cyp4f13, Fbll1, Mbd6,
Lpcat1, Zmynd15, Xrra1, Gldn, Zfp513, Tnk2, Crtc3, Syp, Oas1b, Ackr1, Tdrd9, Rbp3, Mapk9, Zer1, Gria1, Npnt, Gm37102, Bin1, Dnaja4, Enpp6, Cbx7, Dnai2, Got1l1, Atg13, Nanos2,
Dyrk2, Usp6nl, Mamld1, Hspb1, Tacc1, Grina, Slc25a42, Gm37515, Ccdc149, Cfap70, Slc35f4, Cemip, Iffo1, Gm15823, Cdk19, H2-Q6, Ccdc17, P4htm, Cnksr1, Unkl, Trafd1, Baiap2, Npepps, Nr2e3, Spg7,
Gm13323, Abcc5, Sorbs1, Atg16l1, Kmo, Zfp949, Clstn1, Tmem192, Tef, Zfp280d, Gm10277, Gpsm1, Gm5857, BC029214, Cacna1g, Capn12, Cdkl2, GM11027, Pitpnm1, Tmem179, Slc13a1, Zfyve27, Ccdc85b, Ncald, Tgfbr3l,
BC089491, Sirt3, Bmp3, Kif13a, Apof, Zfp787, Pram1, Ppa2, Brsk2, Pcdhga8, Anks3, Csta2, Osbpl2, Mif4gd, Hap1, Slc39a3, Slc12a6, Fbxo41, Saxo2, Gbx2, Camk2d, Psg16, Prss35, Ryr3, 3300002I08Rik,
Cpxm2, Csmd1, Chadl, Pla2g7, Pdcd4, Cacna1a, Me3, GM21833, Map3k12, Entrep1, Rpgrip1, C1ql2, Trim25, Iqsec3, Wdr41, Slc1a1, Lrtm2, Wdtc1, Rfx1, Vps37c, Zfp956, Eml5, Leng8, Asb14, Gm44715,
Dgkd, RP23-417L14.6, Trim3, Pou6f1, Ncoa1, Itfg2, Tmem87b, Tspoap1, Ddhd2, Atosa, Rcor3, Svep1, B3gat1, Polb, Zfp512b, Sgpp1, Gpr62, Gpr180, Rbl2, Gm42927, Mettl25b, Foxj1, Nfix, Htt, Prima1,
Zfp112, Sgms2, Nrl, Kcna1, Plxna4, Mt1, Madd, BC022960, Prdm8, Abca2, Ip6k1, Septin4, Taf6, Braf, Pink1, Dao, Slc25a16, Ankzf1, Dmac2, Mib2, Prdm10, Gdf10, Tcp11, Myo1g, Gtpbp1

Down-regulated or lower (250):
1600029O15Rik, Acads, Ahcy, Aimp2, Ajuba, Aldh2, Ankrd49, Ap1s1, Apon, Arf6, Arhgdia, Asb4, Asnsd1, Aspm, Atoh8, Baz1a, Bcorl1, Cacybp, Casp8, Cbx1, Cbx5, Ccdc167, Ccdc182, Ccdc34, Ccdc8,
Cct5, Cdc37, Cdca7l, Cenpw, Cfl2, Chek1, Chrna3, Chtf8, Ckap5, Cnn3, Cttnbp2nl, Cxcr2, Cxcr5, Cyp51, Ddx23, Dio3, Dnajc2, Dnajc9, Draxin, Eef1d, Efemp2, Eif2s1, Eif2s2, Eif3d, Eif4ebp1,
Elavl2, Elavl4, Eprs1, Esm1, Etv1, Exosc6, F13a1, Fam111a, Fbxl19, Fgf3, Fndc3c1, Fsaf1, Galk1, Gap43, Gga2, Glipr2, Glrx3, Gm14173, Gm15536, Gm19426, Gm3883, Gm42845, Gm9806, Gng5, Grb10,
Gtf2e2, Gtf3c6, Gys1, H1f5, H2ac5-ps, H2ac8, Haspin, Hes1, Hey1, Hmga2, Hnrnpa0, Hnrnpa2b1, Hs6st1, Hspa2, Hspd1, Hsph1, Id1, Id2, Igf2bp1, Igf2bp2, Igfbp2, Ina, Ipo11, Irx3, Isyna1,
Itgb3bp, Jpt2, Kcne1, Kcnh8, Kctd10, Khdrbs2, Kif20b, Klhl13, Larp7, Loxl2, Lrrc20, Mab21l2, Maff, Mcm8, Mdfic, Med29, Megf6, Mis12, Mpped1, Mpst, Mrpl36, Mrpl40, Mrpl42, Mrpl54, Mrps15,
Msmo1, Mtap, Mtf2, Mthfd2, Mtif3, Myadm, Myl12a, Naa15, Nckap5l, Ndufaf2, Nedd8, Neurog2, Nfatc4, Nifk, Nnt, Nop10, Notch3, Nova2, Npm1, Nr0b1, Nr2f1, Nsdhl, Nudcd1, Nudt1, Nxn,
Ocel1, Ogg1, Orc1, Ostc, Pabpc1, Pank1, Pard3b, Pcgf2, Pctp, Pepd, Pf4, Phykpl, Pigu, Plod2, Plxnc1, Pnp, Pnrc2, Pola1, Polr3k, Pou3f1, Pou4f2, Ppp1r12a, Prelid1, Prep, Prmt1,
Prmt3, Prr5, Prrc2a, Prss53, Ptges3, Ptgr1, Pth1r, Ptprf, Pycr1, Rad9a, Raet1e, Ran, Rangap1, Rbis, Rcn3, Rfc5, Rhog, Rhoh, Rmi2, Rpl22l1, Rpl31-ps16, Rpl36-ps2, Rpl37, Rpl39-ps1, Rps13-ps1,
Rps23rg1, Rps6, Rras2, S100a10, Sdf2l1, Seh1l, Serpinh1, Setd5, Sfr1, Sgo2a, Shf, Six5, Slc18a2, Slc25a1, Slc38a11, Smad2, Smc4, Smim3, Snx12, Acat2, Sox9, Sugt1, Swi5, Tcerg1, Tcf7l2,
Tes, Tfap4, Thop1, Tiam2, Timm8a1, Tmem39a, Tnfaip8, Uba52rt, Ube2c, Ube2e1, Ulk4, Uqcc2, Usp28, Usp51, Vars1, Vat1, Yap1, Yy1, Zbtb12, Zfp1008, Zfp811, Zhx2, Znrd2, Zswim5, Zswim6
